PF-04447943
Homo sapiens, Enrichr library LINCS L1000 Chem Pert Consensus Sigs

Set type: genes differentially expressed after treatment with a drug or compound
Resource: https://maayanlab.cloud/sigcom-lincs/#/Download

Up-regulated or higher (247):
ABHD3 ACAT2 ADD3 AGT ANO10 ANOS1 APLP1 ARHGAP29 ARHGEF4 ATG3 ATP1A3 AXL BANK1 BDNF BGN BMP4 BTBD1 BTBD3 CA2 CCK CCNB2 CD200 CD93 CDC42 CEP170
CFH CHKA CKS2 CLEC11A CLU CNIH1 COL11A1 COL14A1 COL15A1 COL16A1 COL2A1 COPS7A CRIP1 CRISPLD2 CTNNAL1 CTSZ CXCL1 CXCL12 CXCL14 CXCL2 CXCL8 CYB5R2 CYBA CYTL1 DHRS2
DIPK1A EDN3 EEF1A2 EFR3A EGFL6 EIF3J EIF5 EIF5A ELK3 ELOC ENPP2 ENTPD3 ERBB3 ESR1 EXOSC4 EXT1 FA2H FASTKD5 FBXO2 FKBP14 FLT3 FST FZD10 G0S2 GAMT
GGH GNAS GNG11 GOLGA8A GPER1 GREM2 GULP1 HAPLN1 HES1 HEY1 HHEX HIGD1A HMGA1 HOXB6 HSD17B2 HSPA1A HTATIP2 HTR3A ICAM2 IFRD2 IGF1 IKZF1 IL6 INHBA ITPRID2
JCHAIN KCNE4 KLK6 KRT14 KRT15 KRT19 KRT23 KRT7 KRT8 LAMC2 LAMP5 LDHB LGALS1 LMO2 LOXL2 LPAR1 LSAMP LSM5 LUM LXN MARCKSL1 MBOAT7 MCAM MDK MRPL13
MRPL15 MT1E MT1F MT1G MT1H MT1M MYLK NEFH NEFM NID2 NME5 NMNAT2 NNMT NOS3 NPTX2 NPY NUSAP1 OIP5 OLFM4 OXA1L PCLAF PCOLCE PCP4 PDGFRL PDLIM4
PENK PIK3C2B PIP PLCB1 PLK2 PLPP2 POLE2 POLE3 POLG2 POU2AF1 PPA1 PPARD PPARG PPFIBP2 PPIF PPP2R3C PRKACB PRKX PRPF4 PRSS3 PTN PTX3 QPCT RAPGEF5 RASSF2
RBBP8 RBFOX1 RBM3 RCN2 RELN RFX5 RGS4 RGS5 RTN2 SCGB2A1 SCRG1 SERPINA1 SERPINF1 SEZ6L2 SFRP1 SGK1 SH3BGRL3 SLC17A7 SLC35E3 SMAD3 SNAP23 SNAP25 SNRNP25 SOX10 SOX9
SPARC SPATS2L SPOCK1 SPON1 SPON2 SRM SST ST6GALNAC5 STAP2 STMN2 SV2B SYN1 TAC1 TACSTD2 TAGLN3 TBX3 TCL1A TFPI2 THY1 TIMM9 TIMP1 TM4SF1 TMEM158 TMEM243 TMEM70
TMPRSS3 TMT1A TNFRSF10B TOB1 TPM2 TPRKB TYMS UCP2 UGT2B28 VAMP1 VCAM1 VCAN VDAC1 VSNL1 WASHC4 WDTC1 WFDC2 WIF1 XPNPEP1 YWHAH ZCCHC24 ZNF586

Down-regulated or lower (249):
ABCC1, ABCC3, ACACA, ADH1B, ADH5, ADRB2, AK4, AKR1B10, AKR1C3, ALDH1A1, ALDH6A1, ALDOB, ALOX5AP, ANK2, AQP3, ATF3, ATP2B4, BAMBI, BCL11B, BEX3, BLVRB, BPHL, BTG1, BTN3A2, BTN3A3,
C7, CALB1, CALCOCO2, CAMK2N1, CAPG, CARHSP1, CARMIL1, CASP10, CBX7, CCL5, CCN5, CD2, CD44, CD8A, CDK5RAP3, CEACAM6, CITED2, CLEC2B, CLEC5A, CLIC3, CNR1, COBLL1, COG7, COL9A2, COLEC12,
COQ8A, CP, CPA3, CPD, CRCT1, CREB1, CREB3L2, CRNN, CROT, CRYBG1, CST7, CSTA, CTSC, CTSW, CYB5A, CYCS, CYFIP2, CYP4B1, DAB2, DAPK1, DIRAS3, DKK1, DRC9, DYNC2H1, EFEMP1,
EHMT2, ELL2, ENO2, EPS8L2, ESRP2, F3, FBP1, FCGBP, FCGR2B, FCGR2C, FGFR3, FGFR4, GADD45G, GALNT10, GALNT11, GASK1B, GCH1, GGA1, GLDC, GLG1, GLO1, GLS, GLUL, GNA15, GPR137B,
GPR87, GRB7, GSE1, GSTA1, GZMA, GZMB, GZMH, HDC, HERC5, HILPDA, HIPK3, HLA-DQA1, HNRNPU, HPGD, HSD11B2, HSPA8, IDO1, IFI44L, IFNG, IGFBP5, IL10RA, IL2RB, INSM1, IQCE, JADE2,
JARID2, JUN, KL, KLF2, KLF9, KLRD1, KLRF1, KLRK1, KRT81, KYNU, LAMP3, LAPTM4B, LBH, LCK, LEPROT, LMO4, LPCAT1, LPL, LTA4H, LY6D, LYN, LYVE1, MACF1, MAFB, MAGI2,
MAN1C1, MAPKAPK2, MCTP1, MED1, MED24, MERTK, MGP, MINK1, MMP12, MS4A4A, NAMPT, NCF2, NDRG1, NEDD9, NINL, NKG7, NRN1, NRP2, PAM, PAN2, PBX1, PBX3, PCK1, PCOLCE2, PDZK1IP1,
PER1, PGAP3, PHF1, PI3, PLSCR3, PMEPA1, PODXL, PRF1, PRKCH, PRP4K, PSIP1, PTGER4, RARRES1, RASGRP1, RBMS1, RNF167, RNF44, RPL10, RPS4Y1, RRAS, RRAS2, RXRA, S100A2, S100A7, S100A8,
S100A9, SCGB1A1, SCN3A, SDC1, SERPINB2, SERPINE2, SIGLEC1, SIK1, SINHCAF, SLC26A2, SLC27A3, SLC46A3, SLC5A6, SLC7A7, SPAG1, SRC, SRSF7, STC1, STK26, STOM, STON1, SULT1C2, TARP, TBC1D8, TGFBR2,
TGFBR3, TIMM22, TKTL1, TLR4, TM7SF3, TMEM45A, TNFRSF9, TOX3, TPSAB1, TPSB2, TSPAN31, TUBB2A, TUBB2B, TXNIP, UAP1, UNC13B, USP7, VNN1, VSIG4, WT1, XCL1, ZNF266, ZNF337, ZNF395
